Cal-27 Response Over-Expressed Znf750 GSE134835 1
Homo sapiens, Enrichr library RNAseq Automatic GEO Signatures Human

Study: GSE134835
Set type: genes differentially expressed between conditions of a GEO RNA-seq study

Up-regulated or higher (250):
SUPT16H, RAN, AXL, KIF22, PRSS23, PSAT1, KIF2C, LRRC59, STMN1, SRM, MCM2, YWHAH, NUDC, HSPH1, GINS2, CDC45, CCT5, SMC4, SLC29A1, EIF6, YBX1, CHORDC1, SMC1A, CACYBP, BOP1,
CDK4, DDX39B, TUBB4B, ATAD3B, XPO1, PLK1, USP1, SSRP1, HSPD1, RANGAP1, ILF3, PARP1, PNP, AURKA, ARHGAP11A, CDC6, CCNB1, NRG1, PPP1R14B, SRSF2, HSP90AB1, HDGF, CENPM, HMGA2, NOL6,
FANCI, MRTO4, MYO19, U2AF2, FKBP4, TACC3, HMGB1, KPNA2, DTL, DNMT1, BUB3, TCOF1, POLE3, CCND1, HMGB2, KRT6A, TMEM109, DNAJC9, STIP1, CCT2, PARP2, NUCLEOLIN, EWSR1, RBMX, RRM1,
PTMA, IPO5, EIF4G1, CDCA8, BIRC5, CLN6, DEK, UBE2C, TRA2B, HSPA8, NASP, FUS, PRC1, LMNB1, RNASEH2A, CD44, TUBB, ATAD2, PA2G4, TMPO, IPO4, CENPF, BRCA1, TYMS, BCLAF1,
PAICS, PCNA, CTNNAL1, BUB1, GPATCH4, TOP2A, NPM1, UPP1, ALYREF, SRSF3, PPIF, BUB1B, ODC1, C1QBP, SLC43A3, MTHFD1, DUT, TUBB6, NCAPG, KIFC1, SPAG5, KRT5, ADAMTS1, HSPA9, FABP5,
MCM5, HNRNPAB, EIF5A, POLA2, TPX2, FAM111B, RECQL4, PRKAR1B, FOSL1, CKS2, UBE2S, HNRNPL, MCM3, DRAP1, TUBA1C, MARS1, NCAPH2, CAPN2, SET, RPS6KA4, PTBP1, PSMD2, RRM2, CTPS1, CEP250,
MCM6, HNRNPM, NSD2, TOMM40, SDC1, FST, IRAK1, KIF18B, INCENP, TCF19, E2F1, TONSL, HSPE1, THOP1, VARS1, TAF15, DTYMK, TFDP1, DYNC2I2, NAA50, CHTF18, CCT6A, ASF1B, CAV1, RFC4,
CSE1L, HAT1, DNAJA1, CDC20, SNRPD1, CHAF1A, SRSF7, DHX9, CDK1, ATAD3A, NOLC1, ANLN, FANCG, DHFR, DDX39A, LMNB2, PTDSS1, ARL4C, TRIP13, CSF2, NUP188, H2AX, DCTPP1, THBS1, SRSF1,
TUBG1, S100A2, CDCA5, DKC1, UHRF1, ICMT, SACK1D, TRIM28, FOXM1, TCP1, HJURP, EIF4G2, PKMYT1, KPNB1, MCM4, HNRNPU, CAD, COL17A1, SRRT, SMC2, FJX1, H2AZ1, NUP50, ANP32B, FEN1,
XRCC5, MYBL2, GMPS, TIMELESS, TK1, RANBP1, POLD1, NME1, RACGAP1, NUP93, MCM7, NOP56, MCMBP, CCT3, TUBA1B, GART, KIF23, HSP90AA1, ZWINT, NUSAP1, RCC1, MT2A, CEP55, CKS1B, MKI67

Down-regulated or lower (250):
DHCR7, PNPLA2, HLA-A, CXCL1, ALDOA, LAMB2, C1S, CORO2A, EIF4B, WBP2, KIAA0319L, JUNB, TINAGL1, TM7SF2, CEBPB, S100A8, DDR1, VSIR, DEPP1, ATF3, ZC3H12A, CCDC71L, CSTB, H2BC21, HLA-B,
FOS, CCL20, SHC1, SPINT1, HSPG2, EEF1A2, TAPBP, MEGF8, PTGS2, JUND, NFKBIZ, PLXNB2, MMP15, CX3CL1, SREBF2, MARCKS, GRN, COL6A2, CTSD, IFITM1, CLDN4, EXT1, PDP1, DUSP1, ACTG1,
HEG1, INSIG1, HLA-DRB1, FXYD3, RHOF, SCPEP1, TTYH3, FKBP9, OS9, PRDX5, UBC, F2R, SYNPO, SERINC2, TMEM205, ZNF385A, MYH14, GSN, GABARAPL1, CTSB, CYP1B1, DHRS3, LRP10, NOP53, NOTCH3,
CXCL8, ALDOC, NUCB1, CALCOCO1, TMC4, FAM3C, GM2A, PLOD1, COL6A1, TP53INP2, LGALS1, C3, CEBPD, PLEKHB1, KCTD11, NEU1, ZFP36, ISYNA1, BCAM, IFITM2, KLHL24, IFITM3, SCNN1A, PLD3, APLP2,
ALDH1A3, KRT17, EGR2, CD70, PGGHG, SAA1, HLA-E, ASS1, MT-ND1, HMGCR, VEGFA, VASN, HES1, S100A14, BHLHE40, TRIM55, PROM2, CD46, NECTIN2, HLA-DRA, COL18A1, HSPB1, CITED2, MMP14, IL1B,
IFIT2, IGSF8, SLC16A3, IDH1, LITAF, SLC25A23, ERRFI1, B4GALT5, JUP, LRP1, LRG1, SREBF1, FOSB, PNRC1, DDIT4, PSAP, CLDN7, S100A9, CHMP1B, B4GALT1, RRAS, MSMO1, PADI2, SCD, IER2,
RHOB, TNFSF9, HDAC5, TIPARP, BST2, NIPSNAP1, TNFAIP2, NR4A1, GALNT2, GNS, H1-0, BTG2, CCNL1, RIPK4, IER3, TNNT1, LIPA, SAT1, MARK4, CDH3, CDH1, ITM2C, TNF, TPCN1, AGRN,
SMARCD3, CCN2, OSMR, CFB, EGR3, CD74, PTPRS, CDKN1A, POLD4, TIMP2, STARD4, PBXIP1, SEMA6B, PLK2, PTGS1, IGFBP3, PRSS8, SEMA4B, LSS, RAB3D, ID1, IFNGR1, PLOD2, WFDC2, CTDSP2,
BTG1, FAM20C, SEZ6L2, MFGE8, GDF15, CAT, H2AC6, ARRDC4, YPEL3, PIM1, CLSTN3, SLC27A1, TRIB1, SPARC, IL1A, EGR1, AHR, NDRG1, LDLR, DUSP5, FDFT1, SOD2, LTBP3, GLUL, ELF3,
TNFSF10, YPEL5, FBXO2, SAA2, JUN, GAA, P4HA1, TXNIP, NCOA7, SERPINE1, ICAM1, SLPI, TACSTD2, COL5A1, KDM4B, GBP2, C1R, PADI3, FTH1, HLA-F, PAM, HCFC1R1, LAMA5, SGK1, SDC4
